GSE202434,GSE202438 15 V 0 TALAZOPARIB HUMAN
Homo sapiens, Enrichr library RummaGEO DrugPerturbations 2025

Study: GSE202434, GSE202438
Set type: genes differentially expressed after treatment with a drug or compound
Resource: https://rummageo.com/

Up-regulated or higher (746):
ABHD5, ABRACL, ADGRG1, ADIRF, ADM2, ADNP, AGO1, AGO2, AGPS, AHR, AIF1L, AJUBA, ALCAM, ALG12, ALOX15, AMIGO2, AMOTL1, AMZ1, ANKRD18B, ANKRD65, ANO1, ANXA1, AP1M2, APIP, ARF1,
ARHGAP1, ARHGAP10, ARHGAP23, ARHGEF10L, ARL4D, ASF1B, ASIC1, ATAD2, ATF7IP, ATP1A4, ATRAID, AURKB, B3GALT4, B4GALNT3, BABAM2, BAG4, BAHD1, BCAT2, BCL7A, BLCAP, BLTP3A, BLVRB, BMF, BNC1, BRD7,
BTBD6, BTN3A2, C19orf12, C1orf21, C1R, C2CD2, C6orf132, CABLES2, CADM4, CALM1, CALR, CAMSAP2, CANX, CAPRIN1, CARMIL1, CBLN1, CBR1, CBX2, CBX6, CCDC120, CCDC47, CCDC8, CCNA2, CCNI, CCNK,
CCNY, CD22, CDA, CDCA7L, CDH15, CDH18, CDIN1, CDIPT, CDK2AP2, CDK6, CDX2, CFAP20, CHMP2A, CHMP4B, CHRAC1, CIRBP, CISH, CLN8, CLNS1A, CMIP, CNN2, CNOT12, COBLL1, COL5A1, COMMD7,
COPA, CORIN, CORO2A, COX10, COX7B2, CPAMD8, CREG1, CRNKL1, CRYBG2, CT83, CTAG1A, CTCF, CTDSPL, CTNNB1, CTPS2, CUX1, CWC22, CYB561, CYP2S1, CYP4B1, DAAM1, DCAF7, DDR1, DDX52, DENND11,
DENND2B, DERL1, DGCR2, DHRS3, DHX57, DIAPH3, DIP2C, DIPK1A, DIS3L2, DLK2, DLX5, DMRTA2, DMTN, DNM1, DPPA2, DPRX, DSC3, DSE, DSG2, DTD1, DYNLL2, DYRK2, E2F2, EFNA5, EFNB1,
EFNB2, EGLN3, EGR1, EHD2, EHMT2, EIF2AK1, EIF2AK2, EIF2AK4, EIF4B, ELFN2, ELOVL6, EMP1, ENTPD2, ERBB2, ERICH1, ERLIN2, ERP44, ESRP2, ETNK2, EXOC3, EXT1, EXT2, EXTL3, EYA3, FAM120A,
FAM13A, FAM171A1, FAM181B, FANCD2, FARS2, FBH1, FBLIM1, FBXO11, FBXO32, FBXO46, FDXR, FGFBP1, FGFR2, FGFR3, FLII, FLRT2, FNTA, FOSL2, FOXJ2, FOXK1, FOXO1, FOXP1, FRMD4A, FRMD6, FRRS1,
FTH1, FZD2, FZR1, GAA, GABRA3, GAREM1, GAS6, GASK1A, GCLC, GDA, GDI2, GFOD1, GGCX, GID8, GJA1, GJB2, GJB6, GLB1, GLE1, GLG1, GLTP, GMEB2, GNAI3, GNAS, GOLGA2,
GPAA1, GPN1, GPNMB, GPR108, GPR137B, GPRC5B, GPX3, GREB1L, GRIN2D, GRN, GSDMD, GSK3B, GTF3C2, GTF3C4, GUSB, H1-2, H2BC9, HADHB, HCAR3, HECA, HGSNAT, HIF1A, HIPK3, HLA-B, HMGN2,
HNRNPA0, HNRNPA3, HNRNPK, HNRNPM, HOMER2, HOOK1, HOOK3, HOXA3, HOXC12, HS3ST3A1, HS3ST3B1, HS6ST1, HSP90B1, HSPA5, IARS1, ICOSLG, ID1, IFI44, IFNAR1, IFT70A, IGFBP6, IGFBP7, IGSF3, IGSF8, IGSF9,
IKBKB, IKBKE, IL36RN, ILRUN, IMPA2, INHBA, INSR, INTS4, ITCH, ITGA6, IVL, JAG2, JAGN1, JARID2, JUN, KBTBD6, KCTD11, KDELR1, KDF1, KDM1A, KDSR, KIAA0586, KIAA0930, KIAA1217, KIF13A,
KIF5B, KLC1, KLF3, KLF5, KLK9, KREMEN1, KRT7, KRT78, KYNU, LAMP1, LARGE1, LASP1, LATS2, LCE3D, LGALS3BP, LHPP, LIMK2, LLGL1, LOC102724428, LONP1, LPCAT4, LRFN3, LRIG3, LRP10, LRRC3,
LRRC8D, LRRC8E, LSR, LTBP4, LTBR, LUC7L2, LY6E, LYPD3, LYRM4, MAB21L1, MAGEA10, MAGEA12, MAGEA3, MAGEA4, MAGEA9, MAGI3, MAML1, MAN1B1, MAN2B1, MAP2K4, MAP2K7, MAP3K4, MAP7, MAPK1, MAPK13,
MAPK1IP1L, MAPK3, MARCHF6, MARCO, MB21D2, MBOAT1, MCC, MCL1, MCM3, MCM4, MCM6, MCM7, MEAK7, MED16, MED25, MED30, MED4, MEF2D, MEIS2, METAP1, MFAP5, MGST1, MICALL1, MIS18BP1, MKS1,
MLH1, MLLT6, MMAB, MMACHC, MMP28, MN1, MOB3A, MOSPD3, MPND, MPP3, MPZL1, MRPL13, MSH6, MT1X, MTA1, MTBP, MTMR4, MTPAP, MTSS1, MTURN, MVB12A, MYO1B, MYO5B, MYORG, NAGA,
NAGLU, NCAPD2, NCOA5, NDRG1, NDRG4, NHSL3, NIBAN1, NLGN2, NLGN4X, NLRP2B, NOA1, NOP53, NOTCH3, NR1H2, NR2F2, NRBP1, NRM, NRSN1, NSD3, NUDT21, NUP62, NUTF2, ODAD2, OR8G5, OSBPL3,
OTOP2, OTUD7B, OTULINL, OVCH1, OXA1L, OXCT1, P2RY2, PABPC1, PABPC4L, PACSIN3, PAFAH1B1, PALLD, PALM, PAN3, PARD3, PATL1, PAX6, PCBP1, PCDHA6, PCDHGB1, PCGF2, PCK2, PCYOX1, PDCD1LG2, PDE4DIP,
PDGFA, PDHX, PDIA3, PDIA6, PDPN, PER3, PEX26, PEX5, PFKFB3, PHF13, PHLDB2, PIGU, PIK3R2, PJA1, PKP1, PKP2, PLAAT3, PLCD3, PLD2, PLEKHA2, PLEKHA5, PLEKHF1, PLEKHG5, PLPBP, POLA1,
POLDIP3, POLR1D, PPARD, PPDPF, PPP1R13L, PPP2R2A, PPP2R3A, PPP3CA, PPP4R3B, PRDX2, PRDX5, PRKAA1, PRKAB2, PRKCA, PRKCD, PRKCZ, PRKD2, PRKD3, PROSER1, PRPF38B, PRPS2, PRX, PSD4, PSME4, PTCH1,
PTER, PTGES, PTGFRN, PTGS2, PTHLH, PTK2B, PTPRG, PXDC1, PXDN, PYGL, RAB10, RAB11FIP1, RAB27B, RAB40C, RAB43, RABAC1, RAD23A, RAD51, RAI14, RALGPS2, RAP2B, RAPGEF5, RASA4B, RASSF3, RAVER2,
RBM12, RBM23, RBM47, RBSN, RCC2, RCN3, REEP4, REPS1, RFT1, RHOB, RHOBTB2, RIN2, RIPK4, RNASE12, RNASEH2A, RNASEL, RNF168, RNF185, RNF187, RNF24, RNPEPL1, RPL3, RPL5, RPRD1B, RPRD2,
RPS6, RPS6KA2, RPSA, RRAGA, RTF1, RTL10, RUNX1, RXRA, RXRB, S100A11, S100A7, S1PR5, SALL4, SAV1, SCAI, SCAMP4, SCEL, SDR42E1, SEC24B, SEL1L, SEL1L3, SELENOI, SELENON, SEPHS1, SERINC5,
SESTD1, SETD1B, SEZ6, SF3B3, SH2D3A, SH3BP5, SH3D19, SH3PXD2A, SHANK2, SHF, SHKBP1, SIRT6, SLAIN2, SLC16A14, SLC16A7, SLC1A4, SLC1A5, SLC20A2, SLC22A23, SLC25A6, SLC2A1, SLC37A1, SLC44A2, SLC4A1AP, SLC7A1,
SLC7A11, SLC7A2, SLC7A8, SMARCD2, SMC4, SMCHD1, SMOX, SNX17, SORBS3, SORD, SOS1, SOWAHB, SOX4, SPART, SPINT1, SPMIP5, SPOCK1, SPPL3, SRRM3, SSBP3, ST13, ST6GAL1, STAP2, STK24, STT3B,
SUMO2, SURF4, SYK, SYT14, SYTL1, TAF2, TALDO1, TARS2, TBC1D2, TBX20, TCIM, TEAD3, TECR, TEF, TENT5A, TET3, TFAP2C, TGFA, THADA, THBS1, THRB, TIAM1, TIMP2, TK1, TLE1,
TLE2, TM9SF1, TMEM102, TMEM107, TMEM125, TMEM184B, TMEM192, TMEM214, TMEM25, TMEM54, TMEM71, TMEM8B, TMEM98, TMPRSS11E, TMPRSS15, TNFRSF1A, TNFRSF21, TNK1, TOB2, TOP1MT, TOP6BL, TP73, TPP2, TRIM16, TRIM25,
TRIM26, TRIM44, TRIM56, TRIM8, TRIP6, TSC22D1, TSC22D2, TSKU, TSPAN14, TSPAN2, TSPAN9, TSPYL5, TTC7A, TUBB, TUBGCP3, TUSC3, TXNIP, UBA6, UBE2D3, UBE2I, UBE4B, UNC13D, UNC5B, UNC93B1, UNG,
UPK1B, UPK3BL1, USP42, USP6NL, VAPB, VPS4B, VPS51, VTCN1, WBP11, WDHD1, WDR24, WDR33, WDR76, WDR83OS, WIPI2, WIZ, WNT10A, WNT4, WWP2, XAGE1A, XBP1, YIPF2, YPEL3, YWHAZ, ZBED4,
ZBTB45, ZFHX3, ZFP36L1, ZFP36L2, ZFP57, ZNF185, ZNF219, ZNF274, ZNF324, ZNF358, ZNF385A, ZNF395, ZNF414, ZNF470-DT, ZNF503, ZNF584, ZNF675, ZNF804A, ZSCAN18, ZSCAN22, ZYG11A

Down-regulated or lower (455):
TRPS1, TMEM26, EIF3K, HAPLN3, ARIH2, TTLL7, FBXO6, SCN8A, FBXO22, PDZD11, VTI1A, ZNF76, POLK, TTC12, EOLA2, SLC25A43, PTCD3, NEMP1, BEND6, RASL12, MOSPD1, PSMC4, BTNL9, TPM2, TBCB,
CPNE8, AHRR, FAM219B, MCTP1, AOX1, S100A4, HOXB6, TRIM21, RASSF3, ZFYVE16, BFAR, ATG4A, RNF207, EML1, GRHPR, ATG10, NIPA1, ZBTB18, GOLGA8B, COQ10B, ZNF514, GSTT2B, TWF1, GDF15, SS18,
NDUFS1, B3GALNT1, PPP1R8, SCML1, PGM3, CEP57L1, LGALS1, PHLDA1, DENND5A, ZNF365, GULP1, DPY19L2, IPO7, FGF13, MTCH2, ALS2, ZUP1, IRF7, C1orf52, SNUPN, FKBP10, CLK4, ZNF239, POMGNT1, MYL9,
S100A6, CHCHD2, DNAI1, ASIC2, VAMP5, GALNT11, NARS1, CUEDC1, CIB2, SLC29A1, NPHP3, UQCC1, RASSF4, IL18BP, ZNF486, CIB1, WWTR1, KLRC4-KLRK1, C4B_2, PARP6, OAZ2, ZWILCH, KIF21A, DZIP3, DNAJB6,
PHLPP2, COX5A, AAGAB, FBL, BMERB1, GPIHBP1, SPDL1, KLHL14, HUS1, CCZ1B, MYEF2, ADPGK, TRIP4, MAPK6, ZNF461, BTBD1, TMEM179, MAP3K20, DDX5, FBXO27, GATA5, CCDC18, VMP1, COMMD10, CCDC88A,
ZNF860, STN1, SNRPN, CABYR, ERV3-1, EPB41L2, CCNL2, TUBE1, SLC9A7, MTFR1L, ZNF525, GALNT1, HMMR, S100PBP, MED29, EIF4G2, HOXB3, EPDR1, SOCS6, HJURP, CREBZF, ABCG2, AFF3, STOM, CLTA,
PAM16, LIFR, SOX21, KHDC4, STIMATE, CEP85, CCNL1, CSRNP2, DCP2, KRABD4, NEU3, ZCWPW1, BANK1, BLTP3B, TIMM50, CEP20, PTPRH, MYPN, CCDC14, ELOVL2, GBA2, PCGF3, PAF1, CAPRIN2, SMIM3,
RAB26, PNISR, CUX2, ZPR1, NAP1L4, ZNF555, ULK3, MYBL1, UBA2, ACOT12, PTPDC1, ANP32A, ARL4C, STX16, UACA, CWC27, ZNF347, ARSI, SOAT2, OSTM1, OGT, GSTK1, PLEKHG2, DKK1, ZNF146,
HACD3, STRBP, UROS, ZNF267, FSD1L, HOXC8, TARS3, SHC1, ETV5, AGAP6, SNX14, PCDHB11, RAB31, RBM3, SERF1B, RASL11A, ZNF354A, TP53I11, ZNF813, HDAC2, HDX, DDIT3, ARSK, ANLN, YWHAQ,
HABP4, TSPYL2, RWDD4, SYTL2, CNDP2, HMGB3, COX8A, AKT2, CEP135, HENMT1, UQCRFS1, SLFN13, CTBS, EMP3, ARRB1, ABCA3, UQCC6, IGF2BP1, TLCD5, SPIN3, CYB5B, MYRIP, FOXRED1, CBX1, INTS6L,
GEN1, ERRFI1, MYSM1, SIRAL1, THOC2, PTTG1, ZNF566, KCTD14, MFGE8, ANTXR2, SPRY2, ZNF420, TM4SF18, PRC1, GNE, RNF14, CTR9, ZNF428, RBFA, DHX32, TM2D3, AKNAD1, DEPP1, IFITM2, QTGAL,
AMN1, NRSN2, ATOX1, DENND5B, MSRB3, CAPNS1, SMC6, STAMBPL1, DKK3, CD63, DCTN5, PBLD, SDC2, SNF8, BTAF1, KIF20B, NME3, MTO1, COX11, F8, MTX3, DNAH14, SF3B6, SIRT2, ODF2L,
NPFF, KNTC1, ACOX2, MAP3K7, SYCP2, AK6, DLL3, ZBTB10, HCK, CEP55, WDR45B, BCL2A1, DMXL2, TMPRSS2, DYNLT2B, TMEM219, ZNF567, CPNE7, SERPINB1, FBXO17, RIGI, SELENOS, PIK3R3, DNAJC8, SPRY1,
GPX7, GSPT2, TIMM17A, PON2, TGM2, TMED4, DTD1, KIF23, CDKN2C, PDE6D, ZNF625, COL26A1, PRAME, LTV1, TEFM, AGAP4, FERMT2, PLSCR2, EVA1B, FHL2, EID3, CYB5R2, GDI1, PEDS1, SLC2A13,
MMP7, REEP5, ZNF90, RGS17, SUSD5, CHSY1, CEP70, ZBED5, ASPH, GSTM3, MRAS, IL13RA1, ZFP30, LRRC28, SATB2, BASP1, ARHGEF6, RUMY2, TAF9, TRPT1, ZSCAN30, IAH1, CCDC88B, TPM1, SECISBP2L,
RBM24, PRR13, SUGP2, SAXO6, EPHA7, RASSF8, OTUD3, TTC14, TBCEL, CEP83, HOXB8, HSD17B4, MPHOSPH9, IMPA1, OCLN, CALU, STARD9, ZNF485, PRKAG2, DCBLD1, ZNF181, CARD8, COMMD1, PLAU, EGFLAM,
FAM50A, SERPINA3, TRIM52, RBMX2, HOXB2, ZNF32, SH3BP2, TMED3, NCAPG2, LARP6, ZNF621, INPP5F, VMA21, ZNF546, TM4SF1, STK40, LENG8, HOXB5, FBXO2, PRRT1B, DUS4L-BCAP29, STX1A, SSX2IP, KIF2A, TBC1D3G,
PSPH, CAMK2D, GOLGA8A, F2RL1, RNF181, ZNF780B, EML4, HOXC6, ZNF43, MAT2A, MCOLN2, TSPAN4, KDM3A, UPF3B, STARD3NL, DPY19L1, NBPF8, MACF1, USP12, DMTF1, MICB, HOXC4, ZNF780A, SERPINI1, ASPHD1,
LRRC36, TRAK2, NGEF, TRIB2, NASP
